Screen: Increased resistance to drug in THP-1, A159 50.0 nM
Species: Homo sapiens
Database: BioGRID ORCS
Description: KO of the hit gene results in increased proliferation in the presence of the CDK9 inhibitor A159
Cells: THP-1 (Monocytic Leukemia Cell Line)
Setup: Drug Exposure, 21 Days, A159 50.0 nM
Phenotype: response to chemicals
Library: GECKO v2 (CRISPRn, knockout, Cas9)
Format: Pool, positive selection
Genes scored: 21688
Analysis: MaGeCK
Hit criterion: Score.2 (p-Value) < 0.1 AND Score.4 (sgRNA number) > 3.0
Study: Vervoort SJ (2021), PMID 34004147

Hits (760):
KEAP1, ZRSR2, CARS2, ISCA2, CAD, EEF1G, SHANK1, PRMT1, EP300, AURKA, INTS6, PPCDC, SMARCD2, TAF3, POLR2C, NOP16, PMPCB, RRP12, TTC32, WDR18, RPL28, TUBB, FOXF2, EEF1E1, DARS1,
HTRA2, GOLGA6L10, PGS1, AFF1, PQBP1, TRMT61A, BUB1, MYC, UBE2R2, AASDHPPT, NUP188, MAFF, RPS17, URM1, CRISPLD1, METTL1, CSNK1A1, NARS2, PPA1, THBS1, MTHFD1, MRPL52, INSL6, NOB1, TUBB4B,
CMPK1, GLRX5, CDK6, INO80, CSDE1, BAK1, MRPL33, D2HGDH, HCCS, HJURP, STIL, TAF11, NCAPD3, TUBG1, SRSF11, PSMB7, SDHC, TMEM233, PCF11, TSNAX, RACGAP1, HNRNPU, RBM33, SUMO2, OMP,
INTS12, PMVK, PHF12, ZNF35, USP38, RAB37, AGTR1, SUCLG2, KIF11, HYPK, CUX1, CHIA, BARHL2, EXOSC6, GTF3C2, KCNJ12, SMC6, LSM2, CRYAB, MRPL24, MRPS6, PMAIP1, MTRNR2L3, VPS9D1, GLCCI1,
EXOG, FNBP4, AHCY, ARIH2OS, TAS1R1, SLC7A1, SLAMF8, MRPL41, MICOS10, PEX13, BPNT1, RPUSD4, CDC37, METTL23, GTPBP8, GRIK5, PDS5A, USHBP1, BRD9, RTL4, WDR26, SKIL, HOXA10, VMA22, MIR181B2,
FOXC2, TOMM22, OR1N1, RPL4, STRAP, MTREX, KIF4B, MRPS28, FAM24B, CCND3, RTKN, LTB, SORBS3, TMEM131, HOXC10, EIF2B5, GLRX3, SLC29A1, GLB1, LRMDA, UQCRQ, DHX33, CHRFAM7A, PDE8A, PGD,
FGD4, DUOX2, TRIM67-AS1, RPL36A, SNUPN, CEP57, MRPL17, SUPT3H, KARS1, OLFM2, ATP6V1D, RASL11B, MCPH1, ITGA5, ATMIN, EMSY, TKT, ATP6V1B1, SERPINA5, GPX6, PSMG3, MED12, NUP58, SEH1L, UFSP2,
CSNK2A3, ISL2, BARX1, LCE2C, SH3BP1, GTPBP10, ZNF358, ATP5PB, HBS1L, UQCR10, LAMTOR2, SLMAP, ZNHIT2, DDAH2, ZIM3, WNT7A, TRABD2B, SLC35A3, IRX1, ZNF177, METTL17, GIP, IL37, GPT, COA4,
MAP1S, TAP2, COX16, REXO2, LPCAT1, TMC8, VPS72, ALG1, IDH3B, PABPC4, ITGA6, TIMM50, HOXB4, FOXK1, SYNGAP1, RPS6KA5, LCN8, ANAPC10, RPUSD1, SLC26A2, OR52N2, MIR138-1, XRCC4, DPH3, FTHL18P,
PRAC1, LINC01750, ICA1L, DERL1, ATP6V0E2, PRRX1, ATAD3A, CTDSPL2, BCAT2, GP2, TMEM79, ATP6V1F, FAM171A1, ATP6V0E1, GSR, BORCS5, EIF3E, HEPACAM2, MRPL47, C22orf31, KRTAP13-1, KRT16, DCSTAMP, METTL3, NCOA2,
SRPRB, TESMIN, MCMBP, KMT2E, RAPGEF3, ATP23, RP1L1, H2AJ, RASA1, GTF2IRD2, PEG10, NPAT, GAS6, SACM1L, TMEM131L, AKR1E2, ATXN3L, MIR7156, BTF3L4, STK10, RAET1E, C5AR1, TBX10, TIGD3, SKP2,
DCTD, KIRREL3, RGL1, PBX2, NADK2, ZNF22-AS1, OR13C5, NME6, SEC14L1, RMI2, RSRC2, PLOD2, HEPHL1, YRDC, MNX1, GLA, RCBTB2, AGTPBP1, KRT71, ANGEL2, ITGB2, MIR1538, RNF168, IGFL1, CMIP,
DNAJC27, MIR511, NDUFA1, SLC35G1, DENND4A, CDPF1, CMTM6, KDELR1, TAGLN, GRM8, MICAL2, PFKM, KIF23, GABRP, HOXA9, GGNBP2, PZP, ANO6, BSG, MIR3179-1, KRTAP5-6, ATP5F1C, GGCX, ERMARD, CTU1,
AFF3, UTS2B, H2AC16, HIPK1, ARFIP1, THPO, CAND2, MIR4268, ASXL2, STX7, EIF3K, ESRRA, CERK, AGAP4, STK38, C10orf90, PCP2, SHISAL2A, UTY, PPIG, INTS2, CFAP157, DCPS, VTCN1, RPA4,
TUBGCP5, FSCB, GRIN3B, CHST11, CFAP97, SRP68, RUBCNL, DACT3, TFAM, HPD, TMC3, ABHD4, TRAF7, C1QTNF7, CERCAM, LIG3, DCAF7, GHITM, RNFT2, ARPC4, TMEM18, ZNF768, IFT172, NPEPPS, SLC12A4,
CNOT9, ENPP6, CDH13, RENBP, NEUROG2, CDC42BPA, CDKL1, KLK11, CTDSP2, BRD2, MCM8, BCL2L12, CDK3, CAMSAP3, SLC4A7, ATP7A, SUMO1, TELO2, ABHD17C, ACD, CITED2, ZNF281, IMMT, STX19, CNNM2,
AMIGO1, UVSSA, ZNF83, EDNRB, ZNF518A, FGF21, CHSY1, OR6Y1, PIP4P1, TMEM14A, KAZN, KLF8, LMCD1, GPC1, APOA4, ZBTB43, STRN, ARHGAP20, SLC31A1, SCFD1, CACNG3, GRIA2, MMP13, UBE2C, AACS,
GLRX2, ANKRD6, FKBPL, TADA1, GPR33, HSBP1L1, GATC, MAPK6, GPR153, FETUB, PRCD, ETV7, PLTP, CYP4Z1, PLEKHA1, MCHR1, SHE, PKN1, TAF1A, RASD2, IREB2, CHCHD6, ICA1, HPX, AXL,
CIT, TRIL, RHEB, DGCR2, CRYGS, TAF7, SAXO2, B4GALT1, TIMM8B, PHLDB1, USP10, CTSG, LAMC2, ST8SIA5, GYS1, CIC, EXOC2, NGF, UBAC1, PSMB8, TIPARP, POU3F4, DSC1, CCSER2, JAKMIP1,
MAPKAPK2, PIK3C3, SLC35D1, PRKN, BTBD18, SLC39A13, FBXL2, UBE2Q2P16, FAM204A, SNN, KERA, C9orf78, ZNF37A, DIPK2B, CD7, MAGEB6, MTERF3, OR1J4, CELA2A, TGM2, PCNT, OR8U1, POFUT1, FBXL12, ONECUT3,
KRT73, KLHL20, DEFB112, CCDC40, SLC12A3, HTATSF1, METTL25B, LRFN2, CELSR1, SUB1, TSACC, MSRB2, ELAPOR2, TOB1, ZNF286B, PPP2R3C, RPL36AL, SCML2, OR2T12, CPXCR1, OR2A14, EXOC4, ENTPD8, ATL2, LPGAT1,
SPRR2G, ZNF534, ZC3H13, IBSP, IL5, RNF214, DPP9, FNDC4, RNASEL, FBXO11, NRK, YAF2, MKNK2, LAMA3, GPATCH2L, CTNNA2, COMMD6, PABPC1L2A, CLN8, CYP4F12, SF3B3, TP53INP2, DCD, SCD, ITPRID2,
LIMD1, KBTBD4, RNASEH2C, RYK, PPP1R14B, KTI12, ASRGL1, PEX16, DHX34, MAGEA12, MAPRE1, SPINK8, OR2L13, ZFAND1, EHBP1L1, P3H2, NDUFA3, MS4A13, GOLT1A, SMPDL3B, FABP12, PIDD1, RINL, PHF11, VPS51,
NR1D1, FOXRED2, ARMCX4, PSG3, GAMT, MICAL3, AQP3, FOXO4, DUSP23, OPN4, ADAMTS12, CPT1C, NT5DC2, STEEP1, MRPL58, ANTKMT, PEX39, NME7, COL11A1, RIMBP3, ZNF394, PGAP2, DEF6, HSPA12A, CHCHD10,
FBXO36, ANAPC1, SORCS3, CABYR, PPT1, DBX2, ADCY7, LARP4B, ZNF438, ADAMTSL3, SEC31B, GPR39, ONECUT1, GBP6, ZNF865, LYPLAL1, WDR88, BICDL1, ACTR1A, JMY, ACTN4, PDE4D, TMEM25, GRXCR2, ARHGAP24,
IFNGR2, SYNE4, PPP1R37, POU3F1, ELK3, PLCE1, H2BC5, ABHD11, SNTG2, ACSL4, DUSP13B, HEY2, CYP7A1, DKK1, TAF12, PABPC5, CMTR1, STBD1, DEK, COL2A1, NFKBIA, BTBD10, DCAF5, C11orf16, CIB1,
BMP2K, TIPIN, FAM184A, R3HDM2, FILIP1, KIAA0232, TNK1, SLC30A1, HID1, TCEAL6, TNFSF12, RBPJL, RIOK2, DENND5B, GAB3, PAPPA2, CRMP1, CATSPERG, TMEM132E-DT, CMTM4, RPS6KA1, LPAR2, C11orf86, RNASE6, IL22RA2,
ASB14, APBA2, PIK3CG, KRTAP10-7, RGS12, AGMAT, TBCK, CPNE7, SQSTM1, SULT6B1, OR4C45, GTF2E1, SPPL2A, PLEKHG2, BAD, TMEM216, TMEM220, ZNF268, AWAT1, ZNF605, DCAF4L1, EIF1B, OR10V1, BAX, CLLU1-AS1,
DGKI, SNRK, KCNK1, COX14, PANX3, ANLN, GGCT, PEAK1, AMPH, ZNF81, EFCAB9, CDR2, H3-3B, PDK2, ZNF500, TTC21A, KRTAP4-11, SSBP1, UGT3A2, SYN2, TMEM179B, PLEKHG4B, ADGRV1, MAGEC1, ACVR2A,
SFTPD, GBE1, TECPR2, ALKBH7, MAGEE1, PFDN5, GOT1, FUBP3, TMEM231, ADSS1, TEX101, PRPF40A, ACER2, GLS, PLEKHG5, KLHL38, PIGQ, PKP3, RASGRP3, EPHA4, A1CF, SMIM14, KCNK4, CDC42EP2, STK16,
CDRT15L2, VAMP1, CHKB, C2CD5, GNRH1, FNBP1, WWP2, FBXO44, TCEAL9, SLIRP
